Set: Loperamide (hydrochloride)_RKO
Species: Homo sapiens
Database: Harmonizome dataset Tahoe Therapeutics Tahoe 100M Perturbation Atlas
Description: Loperamide (hydrochloride) perturbation in RKO cell line (Tahoe Therapeutics)
Set type: drug perturbation
Association: gene-drug perturbation associations by differential expression of gene following drug perturbation
Measurement: gene expression by RNA-seq

Increased expression (100):
- RPS6 (ribosomal protein S6)
- MT2A (metallothionein 2A)
- HSP90AA1 (heat shock protein 90 alpha family class A member 1)
- HSPD1 (heat shock protein family D (Hsp60) member 1)
- RPL35A (ribosomal protein L35a)
- FRMD6 (FERM domain containing 6)
- RPS8 (ribosomal protein S8)
- ZNF438 (zinc finger protein 438)
- HSP90B1 (heat shock protein 90 beta family member 1)
- HSP90AB1 (heat shock protein 90 alpha family class B member 1)
- RPL12 (ribosomal protein L12)
- RPLP0 (ribosomal protein lateral stalk subunit P0)
- RPL7 (ribosomal protein L7)
- SEMA3A (semaphorin 3A)
- FTL (ferritin light chain)
- RPL37A (ribosomal protein L37a)
- RPS2 (ribosomal protein S2)
- RPLP1 (ribosomal protein lateral stalk subunit P1)
- RPL35 (ribosomal protein L35)
- RAD51B (RAD51 paralog B)
- RPL11 (ribosomal protein L11)
- RPLP2 (ribosomal protein lateral stalk subunit P2)
- RPS12 (ribosomal protein S12)
- RPL7A (ribosomal protein L7a)
- RPL19 (ribosomal protein L19)
- MMAB (metabolism of cobalamin associated B)
- TPT1 (tumor protein, translationally-controlled 1)
- PTMA (prothymosin alpha)
- RPS25 (ribosomal protein S25)
- RPS14 (ribosomal protein S14)
- RPS19 (ribosomal protein S19)
- RACK1 (receptor for activated C kinase 1)
- RPS20 (ribosomal protein S20)
- RPS17 (ribosomal protein S17)
- RPL23 (ribosomal protein L23)
- RPL26 (ribosomal protein L26)
- RPL34 (ribosomal protein L34)
- RPS3 (ribosomal protein S3)
- GBE1 (1,4-alpha-glucan branching enzyme 1)
- AKAP9 (A-kinase anchoring protein 9)
- RPL10A (ribosomal protein L10a)
- RPL27A (ribosomal protein L27a)
- RPL36 (ribosomal protein L36)
- RPL37 (ribosomal protein L37)
- RPL9 (ribosomal protein L9)
- KPNB1 (karyopherin subunit beta 1)
- NAV3 (neuron navigator 3)
- PA2G4 (proliferation-associated 2G4)
- PDIA3 (protein disulfide isomerase family A member 3)
- ADAMTS6 (ADAM metallopeptidase with thrombospondin type 1 motif 6)
- RPS26 (ribosomal protein S26)
- BNC2 (basonuclin zinc finger protein 2)
- RPL17-C18orf32 (RPL17-C18orf32 readthrough)
- RPS21 (ribosomal protein S21)
- RPS16 (ribosomal protein S16)
- ANK2 (ankyrin 2)
- RPL13A (ribosomal protein L13a)
- ASPH (aspartate beta-hydroxylase)
- MTAP (methylthioadenosine phosphorylase)
- RPL27 (ribosomal protein L27)
- RPL21 (ribosomal protein L21)
- RPL31 (ribosomal protein L31)
- RPL8 (ribosomal protein L8)
- IFI16 (interferon gamma inducible protein 16)
- RSL24D1 (ribosomal L24 domain containing 1)
- RPS13 (ribosomal protein S13)
- EPRS1 (glutamyl-prolyl-tRNA synthetase 1)
- RBPJ (recombination signal binding protein for immunoglobulin kappa J region)
- ZSWIM6 (zinc finger SWIM-type containing 6)
- RPS29 (ribosomal protein S29)
- FRMD4A (FERM domain containing 4A)
- RPS27 (ribosomal protein S27)
- RPL18 (ribosomal protein L18)
- S100A9 (S100 calcium binding protein A9)
- KRR1 (KRR1 small subunit processome component)
- RPL28 (ribosomal protein L28)
- RPL5 (ribosomal protein L5)
- SUPT3H (SPT3 homolog, SAGA and STAGA complex component)
- MXI1 (MAX interactor 1, dimerization protein)
- NME2 (NME/NM23 nucleoside diphosphate kinase 2)
- RPS10 (ribosomal protein S10)
- RPL39 (ribosomal protein L39)
- SET (SET nuclear proto-oncogene)
- RSL1D1 (ribosomal L1 domain containing 1)
- YWHAZ (tyrosine 3-monooxygenase/tryptophan 5-monooxygenase activation protein zeta)
- PHF3 (PHD finger protein 3)
- DDR2 (discoidin domain receptor tyrosine kinase 2)
- SCAF11 (SR-related CTD associated factor 11)
- PSMA7 (proteasome 20S subunit alpha 7)
- MYRFL (myelin regulatory factor like)
- HMGA2 (high mobility group AT-hook 2)
- RPS7 (ribosomal protein S7)
- NACA (nascent polypeptide associated complex subunit alpha)
- LRBA (LPS responsive beige-like anchor protein)
- YBX1 (Y-box binding protein 1)
- LDHB (lactate dehydrogenase B)
- GLRX (glutaredoxin)
- KTN1 (kinectin 1)
- RPL38 (ribosomal protein L38)
- EEF1B2 (eukaryotic translation elongation factor 1 beta 2)

Decreased expression (100):
- UBC (ubiquitin C)
- SMURF2 (SMAD specific E3 ubiquitin protein ligase 2)
- ACTG1 (actin gamma 1)
- ITGB1 (integrin subunit beta 1)
- TXNRD1 (thioredoxin reductase 1)
- AHNAK (AHNAK nucleoprotein)
- JUN (Jun proto-oncogene, AP-1 transcription factor subunit)
- HSPA5 (heat shock protein family A (Hsp70) member 5)
- PTK2 (protein tyrosine kinase 2)
- ABL2 (ABL proto-oncogene 2, non-receptor tyrosine kinase)
- PRRC2B (proline rich coiled-coil 2B)
- ASAP1 (ArfGAP with SH3 domain, ankyrin repeat and PH domain 1)
- RBM25 (RNA binding motif protein 25)
- EEF2 (eukaryotic translation elongation factor 2)
- SERPINE1 (serpin family E member 1)
- UBR5 (ubiquitin protein ligase E3 component n-recognin 5)
- JMJD1C (jumonji domain containing 1C)
- CALU (calumenin)
- DSCAM (DS cell adhesion molecule)
- ANKRD17 (ankyrin repeat domain 17)
- C2CD2 (C2 calcium dependent domain containing 2)
- ZFAND3 (zinc finger AN1-type containing 3)
- LOC112694756 (uncharaterized LOC112694756)
- ZEB1 (zinc finger E-box binding homeobox 1)
- SFPQ (splicing factor proline and glutamine rich)
- EIF4A1 (eukaryotic translation initiation factor 4A1)
- MAST4 (microtubule associated serine/threonine kinase family member 4)
- MCL1 (MCL1 apoptosis regulator, BCL2 family member)
- CD44 (CD44 molecule (IN blood group))
- DLC1 (DLC1 Rho GTPase activating protein)
- IARS1 (isoleucyl-tRNA synthetase 1)
- CORO1C (coronin 1C)
- PCBP2 (poly(rC) binding protein 2)
- NFKBIZ (NFKB inhibitor zeta)
- RBM39 (RNA binding motif protein 39)
- OGA (O-GlcNAcase)
- ETS1 (ETS proto-oncogene 1, transcription factor)
- FUBP3 (far upstream element binding protein 3)
- TNFRSF10D (TNF receptor superfamily member 10d)
- ANTXR2 (ANTXR cell adhesion molecule 2)
- RTN4 (reticulon 4)
- EIF4G3 (eukaryotic translation initiation factor 4 gamma 3)
- NF1 (neurofibromin 1)
- SETX (senataxin)
- RASA2 (RAS p21 protein activator 2)
- APP (amyloid beta precursor protein)
- RBM33 (RNA binding motif protein 33)
- POLR2A (RNA polymerase II subunit A)
- CAPN2 (calpain 2)
- USP34 (ubiquitin specific peptidase 34)
- RPS27A (ribosomal protein S27a)
- ERC1 (ELKS/RAB6-interacting/CAST family member 1)
- EXT1 (exostosin glycosyltransferase 1)
- SPTAN1 (spectrin alpha, non-erythrocytic 1)
- MDM2 (MDM2 proto-oncogene)
- TEAD1 (TEA domain transcription factor 1)
- TIMP1 (TIMP metallopeptidase inhibitor 1)
- TRIO (trio Rho guanine nucleotide exchange factor)
- FLNB (filamin B)
- SEC16A (SEC16 homolog A, endoplasmic reticulum export factor)
- MYH9 (myosin heavy chain 9)
- FLNA (filamin A)
- BIRC6 (baculoviral IAP repeat containing 6)
- STK4 (serine/threonine kinase 4)
- PSME4 (proteasome activator subunit 4)
- BRD4 (bromodomain containing 4)
- COG5 (component of oligomeric golgi complex 5)
- FER (FER tyrosine kinase)
- TAF2 (TATA-box binding protein associated factor 2)
- ACTN1 (actinin alpha 1)
- CRIM1 (cysteine rich transmembrane BMP regulator 1)
- ABL1 (ABL proto-oncogene 1, non-receptor tyrosine kinase)
- MAP4 (microtubule associated protein 4)
- PUM1 (pumilio RNA binding family member 1)
- ATP13A3 (ATPase 13A3)
- NIPBL (NIPBL cohesin loading factor)
- SPRY4 (sprouty RTK signaling antagonist 4)
- TM9SF3 (transmembrane 9 superfamily member 3)
- STAU2 (staufen double-stranded RNA binding protein 2)
- USP9X (ubiquitin specific peptidase 9 X-linked)
- ADAM17 (ADAM metallopeptidase domain 17)
- PALM2AKAP2 (PALM2 and AKAP2 fusion)
- TOP1 (DNA topoisomerase I)
- SRPK2 (SRSF protein kinase 2)
- VPS13B (vacuolar protein sorting 13 homolog B)
- LARGE1 (LARGE xylosyl- and glucuronyltransferase 1)
- KDM5C (lysine demethylase 5C)
- SPRED2 (sprouty related EVH1 domain containing 2)
- TUT7 (terminal uridylyl transferase 7)
- G0S2 (G0/G1 switch 2)
- PARD3 (par-3 family cell polarity regulator)
- MNAT1 (MNAT1 component of CDK activating kinase)
- CAP1 (cyclase associated actin cytoskeleton regulatory protein 1)
- CDK17 (cyclin dependent kinase 17)
- PTPN1 (protein tyrosine phosphatase non-receptor type 1)
- RUNX1 (RUNX family transcription factor 1)
- FUS (FUS DNA/RNA binding protein)
- FAM91A1 (family with sequence similarity 91 member A1)
- ERBIN (erbb2 interacting protein)
- CAPZA1 (capping actin protein of muscle Z-line subunit alpha 1)
